Organism: Mus musculus
Source: Enrichr library HDSigDB Mouse 2021
Set type: gene signatures collected for Huntington's disease research
Resource: https://www.hdinhd.org/

Genes (126):
- Abcd2 (ATP-binding cassette, sub-family D member 2)
- Actr3b (ARP3 actin-related protein 3B)
- Agpat2 (1-acylglycerol-3-phosphate O-acyltransferase 2)
- Aldh1l2 (aldehyde dehydrogenase 1 family, member L2)
- Appl1 (adaptor protein, phosphotyrosine interaction, PH domain and leucine zipper containing 1)
- Arhgap44 (Rho GTPase activating protein 44)
- Arpp21 (cyclic AMP-regulated phosphoprotein, 21)
- Atl2 (atlastin GTPase 2)
- Aven (apoptosis, caspase activation inhibitor)
- Bcl7a (B cell CLL/lymphoma 7A)
- Bnip2 (BCL2/adenovirus E1B interacting protein 2)
- C2cd2 (C2 calcium-dependent domain containing 2)
- Cacna2d1 (calcium channel, voltage-dependent, alpha2/delta subunit 1)
- Calm1 (calmodulin 1)
- Camk2a (calcium/calmodulin-dependent protein kinase II alpha)
- Castor2 (cytosolic arginine sensor for mTORC1 subunit 2)
- Ccdc28b (coiled coil domain containing 28B)
- Ccdc47 (coiled-coil domain containing 47)
- Ccnyl1 (cyclin Y-like 1)
- Cdh4 (cadherin 4)
- Cdk7 (cyclin dependent kinase 7)
- Cmss1 (cms small ribosomal subunit 1)
- Cobl (cordon-bleu WH2 repeat)
- Cyfip2 (cytoplasmic FMR1 interacting protein 2)
- Dcun1d2 (defective in cullin neddylation 1 domain containing 2)
- Ddah1 (dimethylarginine dimethylaminohydrolase 1)
- Deptor (DEP domain containing MTOR-interacting protein)
- Dlg1 (discs large MAGUK scaffold protein 1)
- Dusp3 (dual specificity phosphatase 3 (vaccinia virus phosphatase VH1-related))
- E2f3 (E2F transcription factor 3)
- Efcab14 (EF-hand calcium binding domain 14)
- Egflam (EGF-like, fibronectin type III and laminin G domains)
- Entpd4 (ectonucleoside triphosphate diphosphohydrolase 4)
- Esr1 (estrogen receptor 1 (alpha))
- Eya4 (EYA transcriptional coactivator and phosphatase 4)
- Fmo2 (flavin containing monooxygenase 2)
- Fsd2 (fibronectin type III and SPRY domain containing 2)
- Fzd5 (frizzled class receptor 5)
- Gchfr (GTP cyclohydrolase I feedback regulator)
- Ggnbp1 (gametogenetin binding protein 1)
- Glo1 (glyoxalase 1)
- Gpd2 (glycerol phosphate dehydrogenase 2, mitochondrial)
- Gpihbp1 (GPI-anchored HDL-binding protein 1)
- Gskip (GSK3B interacting protein)
- Hjv (hemojuvelin BMP co-receptor)
- Hsd17b7 (hydroxysteroid (17-beta) dehydrogenase 7)
- Itga4 (integrin alpha 4)
- Jph2 (junctophilin 2)
- Kif3c (kinesin family member 3C)
- Klhl8 (kelch-like 8)
- Krt222 (keratin 222)
- Ky (kyphoscoliosis peptidase)
- Leo1 (Leo1, Paf1/RNA polymerase II complex component)
- Lmbrd1 (LMBR1 domain containing 1)
- Loxl2 (lysyl oxidase-like 2)
- Lsm6 (LSM6 homolog, U6 small nuclear RNA and mRNA degradation associated)
- Maf (MAF bZIP transcription factor)
- Mamstr (MEF2 activating motif and SAP domain containing transcriptional regulator)
- Mast4 (microtubule associated serine/threonine kinase family member 4)
- Meg3 (maternally expressed 3)
- Mfap3l (microfibrillar-associated protein 3-like)
- Mlec (malectin)
- Mpped2 (metallophosphoesterase domain containing 2)
- Mrln (myoregulin)
- Mrpl52 (mitochondrial ribosomal protein L52)
- Msrb3 (methionine sulfoxide reductase B3)
- Mss51 (MSS51 mitochondrial translational activator)
- Mtf1 (metal response element binding transcription factor 1)
- Mvp (major vault protein)
- Mybpc1 (myosin binding protein C, slow-type)
- Myom3 (myomesin family, member 3)
- Myoz3 (myozenin 3)
- Naa16 (N(alpha)-acetyltransferase 16, NatA auxiliary subunit)
- Nat8l (N-acetyltransferase 8-like)
- Nbdy (negative regulator of P-body association)
- Neto2 (neuropilin (NRP) and tolloid (TLL)-like 2)
- Neurl2 (neuralized E3 ubiquitin protein ligase 2)
- Nmral1 (NmrA-like family domain containing 1)
- Nmt2 (N-myristoyltransferase 2)
- Ntn4 (netrin 4)
- Nudt16 (nudix hydrolase 16)
- Ociad2 (OCIA domain containing 2)
- Osbpl6 (oxysterol binding protein-like 6)
- Ostm1 (osteopetrosis associated transmembrane protein 1)
- Paox (polyamine oxidase (exo-N4-amino))
- Pcnt (pericentrin (kendrin))
- Pde7a (phosphodiesterase 7A)
- Phf14 (PHD finger protein 14)
- Pik3r1 (phosphoinositide-3-kinase regulatory subunit 1)
- Plcd4 (phospholipase C, delta 4)
- Podxl2 (podocalyxin-like 2)
- Ppp1r12c (protein phosphatase 1, regulatory subunit 12C)
- Ppp2ca (protein phosphatase 2 (formerly 2A), catalytic subunit, alpha isoform)
- Prkab2 (protein kinase, AMP-activated, beta 2 non-catalytic subunit)
- Prkag3 (protein kinase, AMP-activated, gamma 3 non-catalytic subunit)
- Prss23 (serine protease 23)
- Rbbp5 (retinoblastoma binding protein 5, histone lysine methyltransferase complex subunit)
- Rbfox1 (RNA binding protein, fox-1 homolog (C. elegans) 1)
- Rmdn1 (regulator of microtubule dynamics 1)
- Rnf11 (ring finger protein 11)
- Rps6ka5 (ribosomal protein S6 kinase A5)
- Rragd (Ras-related GTP binding D)
- Sbsn (suprabasin)
- Sdccag8 (serologically defined colon cancer antigen 8)
- Serbp1 (serpine1 mRNA binding protein 1)
- Sft2d3 (SFT2 domain containing 3)
- Sgcg (sarcoglycan, gamma (dystrophin-associated glycoprotein))
- Socs2 (suppressor of cytokine signaling 2)
- Ssbp2 (single-stranded DNA binding protein 2)
- Taf9b (TATA-box binding protein associated factor 9B)
- Tfdp2 (transcription factor Dp 2)
- Tigar (Trp53 induced glycolysis regulatory phosphatase)
- Tmem126b (transmembrane protein 126B)
- Tmem161a (transmembrane protein 161A)
- Tmem232 (transmembrane protein 232)
- Tmem25 (transmembrane protein 25)
- Tns1 (tensin 1)
- Ttbk2 (tau tubulin kinase 2)
- Ttf2 (transcription termination factor, RNA polymerase II)
- Ube2n (ubiquitin-conjugating enzyme E2N)
- Ube2v2 (ubiquitin-conjugating enzyme E2 variant 2)
- Ucp2 (uncoupling protein 2 (mitochondrial, proton carrier))
- Unc13c (unc-13 homolog C)
- Wdr59 (WD repeat domain 59)
- Zdbf2 (zinc finger, DBF-type containing 2)
- Zfp28 (zinc finger protein 28)

Gene set: Expression In Quadriceps Muscle Of Clcn1 Null Myotonic Dystrophy Mice (MOE430B Array) GSE14691
Study: GSE14691
